Organism: Mus musculus
Source: Enrichr library RummaGEO DrugPerturbations 2025
Set type: genes differentially expressed after treatment with a drug or compound
Resource: https://rummageo.com/

Up-regulated or higher (627):
4833439L19Rik, A4galt, Aamdc, Abca5, Abca7, Abca9, Abcb6, Abcc3, Abcc5, Abcc6, Abcc8, Abcg2, Abhd4, Abi3, Abtb1, Acad11, Acadm, Acadvl, Acer3, Aco2, Acot12, Acsf2, Acta2, Adam10, Adam18,
Adam9, Adamts12, Adck1, Adcy9, Adcyap1, Adss1, Aff1, Aff2, Ago2, Ahcyl2, Aim2, Ajm1, Akap13, Akr1e1, Aldh3b1, Aldh6a1, Aldob, Amacr, Ang, Ankrd46, Ano10, Ano6, Antxr1, Antxrl, Aox1,
Ap2m1, Ap3s1, Apoa1, App, Arf3, Arf4, Arfgap3, Arhgap42, Arhgap5, Arhgap6, Arl6ip5, Arpc2, Art5, Asah1, Asah2, Asb1, Asph, Atg4a, Atoh8, Atp6v0e, Atp6v0e2, Atp8a2, Atxn7l1, AU040320, Avpi1,
Avpr1a, B4galt1, Bag1, Bcl6, Bmf, Bnipl, Borcs5, Bpgm, Btg2, C1galt1, C2cd4c, Ca11, Ca13, Cabcoco1, Calcoco1, Cald1, Calhm5, Calm2, Camk1d, Caml, Capza2, Cbr1, Cby1, Ccdc152, Ccdc159,
Ccdc80, Ccdc89, Ccl27a, Ccn5, Ccndbp1, Cd47, Cd81, Cdipt, Cdkl5, Cela1, Cerk, Cers6, Cfap45, Cfb, Cfh, Cfl2, Chad, Chmp4c, Chn2, Chp1, Churc1, Clcf1, Clec7a, Clgn, Clmn,
Cmbl, Cmtm8, Cnnm1, Cobll1, Cog4, Commd5, Comt, Cops5, Cops9, Coro2a, Cox14, Cp, Creb3l2, Crebl2, Creg1, Cry2, Csad, Csgalnact1, Scp2, Ctsz, Cyb5r3, Cpn1, Ahrr, Cyp1b1, Cyp26b1,
Cyp27a1, Dab2, Dagla, Dctn6, Ddr1, Decr1, Deptor, Dgat1, Dhrs3, Dio1, Dipk2a, Dmkn, Dnajb13, Dnajb2, Dnajb4, Dnm1, Dock6, Dpp7, Dst, Dstn, Dstyk, Dync1li2, Dynlrb1, Ece1, Ech1,
Eci2, Edf1, Eeig1, Efnb1, Lbp, Ell2, Elmod2, Emc3, Emc7, Emp3, Enpp4, Entpd5, Entrep1, Epb41l4b, Erich1, Etfa, Etfb, Etfdh, Fabp3, Faf2, Fam124a, Fam3b, Fam43a, Fam53b, Fbln1,
Fbxo25, Ffar4, Fgf1, Fignl2, Fkbp14, Fmn1, Fmo5, Foxf2, Frzb, FTL, Fuca1, Fyco1, G6pc3, Gabarapl2, Gabra3, Galm, Galns, Gan, Gclc, Gdi2, Gfi1, Gjb1, Glis3, Glra2, Golga5,
Gpd1l, Gpr107, Gpr137, Gprc5b, Gpx1, Gramd1b, Grtp1, Gsap, Gskip, Gss, Gstk1, Gtf3c3, Guca2a, H1f2, H2ac19, H6pd, Heg1, Hhex, Hibadh, Higd2a, Hrct1, Hsbp1, Hsdl2, Htra3, Iah1,
Dap, Id1, Ifnar2, Ifngr1, Ino80d, Inpp5j, Ip6k2, Ipo8, Iqank1, Iqgap2, Iqsec1, Irak2, Irak3, Itgb1bp1, Itm2b, Jam2, Jkamp, Kazald1, Kcnab2, Kcnd1, Kcne2, Khsrp, KIAA1143, Kidins220, Kitl,
Klc4, Klf3, Klf4, Klhdc8b, Kmt2d, Lamc1, Laptm4a, Ldhd, Lig4, Lima1, Lipa, Lix1l, Lmo7, Lpar4, Lpl, Lpp, Lrp12, Lrrc55, Lrrc75b, Ltbp4, Lurap1l, Lynx1, Lypd2, Lyplal1, Maged2,
Magi3, Mansc1, Maoa, Map4, Marchf2, Marchf6, Marveld1, Mbd5, Mbip, Mcub, Meig1, Mgst1, Mgst2, Mgst3, Mical2, Mkln1, Mmp28, Mpc2, Mr1, Mroh7, Mrpl51, Msrb1, Muc5b, Mvp, Mxra8,
Mycbp2, Myom3, Myorg, Nbeal1, Nceh1, Nck1, Ncoa4, Ndufa5, Ndufb3, Ndufb9, Ndufc1, Ndufs3, Nedd9, Nfia, Niban1, Nol4l, Nos1ap, Nostrin, Npy4r, Nr1h3, Nr1i2, Nr3c2, Nrn1, Nxpe4, Oaf,
Odad1, Odr4, Olfml2b, Olr1, Onecut2, Ophn1, Oplah, Id3, Osbpl10, Otop3, Oxr1, Oxsr1, P3h4, P4ha3, Pakap, Parm1, Pbxip1, Pcbd1, Pcmtd2, Pcolce, Pde4d, Pde8a, Pdk2, Pdlim5, Pdrg1,
Pfkm, Pgcka1, Ggt1, Pgm5, Phc3, Phf21a, Phgr1, Phkb, Phldb2, Phospho1, Phyh, Pigk, Pip4k2a, Pkn1, Pla2g3, Pla2g6, Plce1, Pld1, Plekha8, Plekhb1, Plppr2, Plscr4, Plxna2, Pnpla2, Pon3,
Pparg, Ppcs, Ppp2r5c, Ppp2r5e, Ppt2, Prdx1, Prelp, Prkag3, Prr13, Prr15, Prr16, Prrt2, Prrx2, Prune2, Psd3, Psma4, Ptgr2, Ptgs1, Ptms, Pts, Pmp22, Pyroxd2, Qsox1, Rab13, Rab17,
Rab5if, Rab7b, Ranbp6, Rap1gap2, Rasl11b, Rbbp9, Rbfox2, Rbp1, Rbpms, Rgs4, Rida, Rimkla, Ripk3, Rnd3, Rnf20, Rnf43, Rnf5, Rock2, Rorc, Rrm2b, Rtl3, Rtn3, Rtn4rl1, S100a1, S100a13,
Sardh, Scoc, Scrn3, Sdcbp, Sdhaf4, Sec23a, Selenop, Sema4g, Sema6d, Serf2, Serinc5, Serpinh1, Setbp1, Sfxn1, Sh3bgrl, Sh3tc2, Sharpin, Shc2, Shisa5, Sidt2, Sik3, Sipa1l1, Slamf6, Slc10a5, Slc12a6,
Slc17a9, Slc22a23, Slc25a20, Slc25a23, Slc2a9, Slc35a5, Slc35b3, Slc35d1, Slc35f5, Slc37a3, Slc39a9, Slc41a3, Slc43a3, Slc44a1, Slc49a4, Slc4a8, Slc67a1, Slc9a1, Slc9d1, Smad6, Smad9, Smdt1, Snap23, Snrk, Snta1,
Snx7, Sod1, Sorcs2, Xdh, Sox4, Spata20, Speg, Spmip11, Spta1, Sptlc2, Sptssb, Sqor, Srgap2, Srp14, Srxn1, Ssbp3, Ssc5d, Sspn, St3gal4, Stard10, Stk32a, Ston2, Stt3b, Sult1a1, Suox,
Surf1, Susd6, Syap1, Syn1, Syt11, Syt3, Sytl2, Sytl5, Tax1bp1, Tbl1xr1, Tcaf1, Tesk2, Tfcp2, Tff2, Tff3, Tgm5, Them6, Thpo, Thra, Thrb, Thsd7a, Timp2, Tle3, Tm9sf4, Tmbim6,
Tmco1, Tmem106b, Tmem106c, Tmem117, Tmem141, Tmem176a, Tmem205, Tmem220, Tmem239, Tmem26, Tmem276, Tmem42, Tmem50b, Tmem65, Tmem98, Tmprss2, Tmsb4x, Tmx2, Tnfrsf11a, Tnfrsf21, Tns2, Tnxb, Tob1, Trappc6b, Trh,
Trp53inp1, Trp53inp2, Trpm6, Tspan11, Tspan17, Tspan8, Tspoap1, Ttbk2, Ttc28, Ttc33, Ttc36, Ttc39b, Tubb3, Tuft1, Ube2h, Ubr5, Umad1, Unc93b1, Upp2, Vcan, Vil1, Vps13d, Vps28, Vps4b, Vstm5,
Vwa3b, Vwa8, Wdr49, Wfdc1, Wls, Wnt4, Wwtr1, Xrcc4, Ypel2, Ypel5, Ywhaq, Zbtb20, Zdhhc24, Zeb2, Zfp445, Zfp532, Zfp637, Zfp667, Zfp706, Zfp804a, Zfyve1, Zkscan4, Zkscan7, ZNF189, ZNF205,
ZNF449, Zpld1

Down-regulated or lower (916):
Hsph1, Hgfac, Naa20, Itga3, Rps6ka6, Slx9, Gatad1, Ass1, Gfra2, Pkp3, Denr, Faxc, Spns3, Hspa4, Anapc7, Noa1, Plet1, Lingo3, Isyna1, Sowahb, Kcnk1, Nup42, Rabggta, Pa2g4, Larp1,
Bex2, Pdxp, Tnik, Kdm2b, Elovl4, Ckap4, Rbm44, Zcchc4, Marveld3, Pmpcb, Ttc7, Gja1, Csf1r, Acy1, Lad1, Casp7, Prss8, Usp18, Rps9, Lemd1, Gpr12, Stk39, Lif, Slc10a6, Ddx21,
Efhd2, Asl, Rpl21, Phlpp1, Unc119b, Rrp9, Col7a1, St6galnac2, Wdr36, Utp3, Jag2, Igfbp3, Guf1, Ppp1r1a, Cfap20dc, Wrap53, Acsl6, Mkrn2os, Hoxd8, Lap3, Arhgef37, Dclk2, Dock9, Prokr2, Dipk1b,
Slc4a1ap, P2ry14, Cntnap4, Ppp2r2c, Hmga2, Serpinb2, Stxbp5, Dok7, Dact1, Prss22, Smarce1, Ltk, Nup62, Ptprz1, Ddx20, Tpst2, Flt4, Pcbp4, Traip, Cxcl14, Igsf23, Cldn1, Tubb4a, Il18r1, Stx3,
Hhat, Tmub1, Fndc4, Slc9a4, Gnmt, Derpc, Rnf213, Ddit4, Chlsn, Dnajc2, Ctnnd2, Yif1b, Elapor2, Armcx4, Sh3gl2, Trim37, Micall2, Rtcb, Klf2, Gpc3, Rps27a, Cdk20, Katna1, Dhx15, St14,
Dusp5, Tnni2, Arid5a, Fastk, Sigirr, Snrpf, Hace1, Gap43, Rpl5, Cwh43, Hoxd4, Slc35f1, Slc25a48, Gad2, Scarb1, Mylip, Lmo1, Ppif, Smim22, Srp72, Polr1d, Pold2, Med12l, Itga8, Elk3,
Fgd1, Fam186a, Ube2k, Piezo2, Rnf144a, Fut1, Map7, Lpin3, Rpl23a, Armc10, Pdk3, Smoc2, Cpeb2, Phtf2, Zfp185, Mrpl33, Adam11, Marveld2, Cd93, Cdk4, Wnt7a, Rnf217, Ptk7, Pthlh, Rrp1,
Gimd1, Foxc2, Usp6nl, Pdap1, Lrp11, Col4a4, Pdlim1, Ell3, Mfsd6l, Trpv3, Ovol2, Msn, Nipal2, Nop53, Sphk1, Arhgap32, Nuak1, Lyrm9, Tlcd4, Tor2a, Foxl2, Pxn, Esrrb, Dsg3, Gxylt2,
Zc3h10, Nrp2, Aifm3, Xtbd1, Pip4p2, Sack1f, Cntn2, Kctd11, Scn5a, Cldn7, Col4a3, Srcin1, Gabbr2, Pus7, Lypd3, Ywhah, Adam12, Tspo2, Bri3bp, Tmeff1, Crlf2, Nmnat2, Ovol1, Klhdc8a, Gtpbp6,
Rpl9, Slc26a9, Ltc4s, Uba6, Prkcg, Epb41l3, Nme4, Agap3, Abracl, Pds5a, Rpl4, Cct6a, Ccdc88b, Nrk, Zkscan17, Myo1h, N4bp3, Sbspon, Rcn1, Nectin1, Ilf3, Gtf3c2, Rac3, Dtnb, Trmt44,
Yes1, Pcdh18, Ube2o, Lrig1, Rtn4r, Lamtor2, Abtb3, Krt7, Trpv4, Rpl11, Il24, Bmp1, Usp30, Dpysl5, Smtn, Reps1, Prrg4, Neurl4, Arhgef16, Epgn, Lpcat2, Klk12, Ngef, Ier5l, Sh3pxd2b,
Dusp9, Irx1, Zfp518b, Gsg1, Cs, Rpl31, Ano9, Mfsd2a, Cmas, Hoxd9, Epop, Tecrl, Lrp8, C1qtnf4, Nxn, Tmem54, Usp10, Foxd3, Arrdc1, Tenm4, Stag3, Cdc50b, Tacstd2, Krt14, Has2,
Krt28, Mad1l1, Cda, Tnrc18, Noc4l, Slc27a6, Macc1, Obsl1, Camkk2, Plekhg1, Bspry, Eef2, Aldh7a1, Rpl13, Miga1, Mapk10, Adgra3, Il18rap, Eif5a, Sh2d5, Tbc1d9, Ptchd4, Vdac1, Or2c1, Tmem120a,
Nkd2, Flt3, Tgm1, Snai3, Mfap3l, Cd79a, Jaml, Dennd1c, Rimklb, Tbl2, Calca, Afap1, Rad51ap2, Bicdl2, Atf7ip2, KIAA0040, Ust, Cpsf4, Csf3, Ric3, Togaram2, Kars1, Tmem165, Klk11, Zfp608,
Ankrd6, Hook2, Wee1, Atg9b, Cct2, Ttc39c, Prcp, Hus1, Ccdc6, Ubash3b, Gnpda2, S1pr1, Tmem171, Pcdh19, Csf2, Gadd45gip1, Cntfr, Tdg, Grsf1, Sorbs3, Dyrk3, Zfp664, Hmga1, Lrwd1, Pitpnm3,
Megf6, Nfxl1, Lrrc9, Il1rl1, Ivns1abp, Depdc5, Mgat4a, Tyro3, Rbpj, Efcc1, Sh3gl3, Zswim4, Cops4, Cdc34, Odaph, Hs6st1, Bltp3b, Foxc1, Usp42, Egr1, Tbc1d10a, Hook1, Pfdn1, Cxcl12, Samd12,
Gng11, Ppfia1, Usp27x, Tspan6, Bora, Pkp1, Adarb1, P2ry12, Pcsk5, Fam133b, Cenpv, Pard6b, Dsel, Mplkip, Gjd3, Preb, Moxd1, Nudt21, Wtip, Hecw2, Cdk8, Ak2, Fscn1, Smurf1, Hnrnpdl,
Zcchc8, Blacat1, Rps20, Tmem95, Cep83, Krt16, Trp53i11, Pcdhgb4, Usp43, Kdf1, Plpp7, Qtman, Pwwp3a, Rchy1, Ttll10, Rps26, Mtus2, Cops6, Mapk13, Slc23a3, Nectin4, Muc16, Bmp7, Arfgef3, Apbb2,
Epcam, Serinc2, Nemp2, Cacna1b, Rgs12, Pard6g, Egfl7, Ppp1r14c, Rpia, Map3k21, Tmprss4, Eomes, Fjx1, RNF113A, Bcl7c, Rpl6, B4galnt3, Ctsh, Nsd2, Skap1, Klhl8, Etv5, Cbs, Klc3, Prdm6,
Taf5l, Polr3e, Mlkl, Rgs16, Celsr2, Rpl36a, Cdin1, Rexo2, Vsnl1, Sfrp1, Fip1l1, Styx, Dusp2, Etv4, Lrrc8c, Slain1, Tmc4, Grhl2, Nf2, Cd109, Krt5, Cxcr3, Tceal9, Clip4, Xpo7,
Svil, Zfp296, Cdkl2, Rps15, Mdh2, Wdr72, Tubb6, Klf14, Sfmbt2, Il23a, Epha1, Arg2, Msx2, Lin28b, Prom1, Tslp, Ccdc57, Cers3, Pnkp, Tomm7, Nup54, Depdc7, Cpxm2, Cbarp, Mast4,
Acsbg1, Atp10b, Eif4h, Sim1, Padi3, Dmbx1, Dgkk, Grb7, Raver2, Enthd1, Phc2, Lrrc8b, Inha, Lhx1, Lipg, Qdpr, Mpig6b, Dazap1, Rpl28, Dnajc21, Syt8, Pitpnb, Fam167a, B3gnt7, Ccbe1,
Tlr3, Prkcz, Ap1m2, Arhgap10, Wfdc2, Tgfa, Pi4k2b, Entpd3, Thap3, Gtf2f2, Cdca7l, Plcg2, Fam78b, Smim10l2a, Git2, Gabrp, Nrarp, Nt5c3b, Mthfd1l, Lrfn4, Hnrnpa1, Gpn1, Vwa2, Isoc1, Pdzrn3,
Chrnb1, Sfmbt1, Zfp513, Gbx2, Mpzl3, Gask1b, Prkch, Nop14, Ccser1, Hdgfl3, Rpl26, Nrbp1, Nsg1, Ruvbl2, Irx2, Rrad, Cysrt1, Pheta1, Rab35, Rpl22, Agbl5, Lpcat1, Sh3bp2, Tmem184a, Msh2,
Ddx54, Taf6, Shmt1, 4933427D14Rik, Plcb4, Prodh, Pcgf3, Inhbb, Septin11, Asb2, Tmem132c, Bst1, Trim54, Rpl15, Col19a1, Tmcc3, Rrp8, Dact2, Ptpn2, Mctp2, Cfap92, Ercc1, Ptpn13, Cdh26, Cdt1,
Atp2b3, Sgcb, Hao1, Ppp3cb, Spink2, Dcbld1, Cldn6, Cdc7, Kcnj12, Crb3, Gnl2, Erbb3, Rp9, Pstpip2, Tph2, Hpf1, Irf8, Lin54, Klk8, B3gnt5, Cln3, Vtcn1, Spp1, Zdhhc23, Taf1d,
Mab21l4, Sox17, Eya2, Stk40, Traf1, Atp5f1d, Galk1, Efcab7, Cgas, Nadsyn1, Tbc1d1, C1qbp, Stk32c, Nox4, Socs6, Slc4a11, Jazf1, Ptpn18, Gpx8, Rps5, Vps54, Sertad4, Tex10, Ebf1, Sms,
Lrriq1, Sox7, Git1, Larp1b, Rplp0, Hdac6, Ankrd22, Pgm1, Slc35f2, Ift81, St18, Tada2b, Tmem214, Rpl39, Tcf7, Rpl7a, Atic, Sec14l2, Dusp7, Abra, Arhgap40, H3-3B, Ddhd1, Tapt1, Prss16,
Tincr, Id4, Aimp2, Esyt3, Ppp1r9a, Dhrs2, Psapl1, Wscd1, Cblc, Tnks2, Cdv3, Mybbp1a, Cnksr1, Dtx2, Ctsw, Wnt7b, Col8a1, Hebp2, Smco4, Slc30a9, Susd4, Rpl38, Smurf2, Smg5, Phf23,
Mettl1, Cmpk2, Ramp3, Sulf1, Trex2, Map3k15, Rack1, Dapk1, Hey2, Ccdc120, Dctd, Plau, Tnk1, Postn, Pcyt1b, Klk9, Snap91, Krtcap3, Seh1l, Runx3, Otud4, Dcdc2a, Plekhs1, Fxyd5, Mtss2,
Mims1, Fgf16, Lyar, Zfp511, Rims2, Rpl29, Prkd1, Spint1, Rasd1, Hspb8, Hdac2, Ephb2, Nhsl1, Lgr6, Macroh2a2, Tmed5, Artn, Tmem200b, Krt17, Il17d, POM121C, Rpgr, Eps8l1, Dtd1, Kazn,
Lmnb1, Sgsm1, Padi1, Tlr5, Rpl41, Myh10, Tuba8, Hip1r, Adcy7, Slbp, Cst6, Rnf19b, Atp8a1, Plac1, Plp2, Rasa1, Ucn2, Tspan1, Cxcl16, Aatf, Ppp1r12b, Med28, Syce2, Rbpms2, Calhm6,
Psmc2, Bex3, Rplp2, Rpl36, Ecel1, Cldn8, Dip2a, Prdm4, Sox2, Acer2, Aig1, Il34, Cfap20, Klf8, Adamtsl3, Prmt5, Mc5r, Ap1s3, Emp2, Rbbp8nl, Eif2b4, Acan, Amotl1, Eya4, Ubtd2,
Gpc2, Rgn, Ranbp17, Fbxo17, Jmjd4, Sox15, Mbnl3, Slco5a1, Apobr, Fam110a, Srrm4, Siglec15, C1ql3, Nog, Camk2b, Olfm1, Bbs12, Klhdc7a, Chst7, Dlgap1, Tprg1, Orc5, Map2k4, Fgfbp1, Snx9,
Naca, Tnnt2, Cimap1b, Cad, Vsig10, Cdk14, Sergef, Rps6ka4, Tmem40, Ung, Bnc2, Pes1, Tigit, Trip6, Lamc2, Ywhae, Dbndd1, Fgd6, Dot1l, Krt6a, Glt1d1, Noc2l, Insm1, Pgam5, Padi4,
Cdh23, Ret, Nle1, Fbl, Ppm1g, Dhrs13, Gart, Pus1, Rnf126, Qki, Esrp1, Dera, Hip1, Mos, Sdad1, Rnf34, Large2, Dock8, Cntln, Gpr87, Npm1, Rpl27, Ldlrad4, Itgb2, Rpl19,
Ace2, Dnmt3b, Misp, Myb, Dapk2, Gtf3a, Usp53, Cldn4, Atp2c2, Rbm43, Lama3, Dok2, Upp1, Morc4, Sema3f, Gc

Set: GSE217405 3 V 2 OSIMERTINIB MOUSE
Study: GSE217405
